BRD-K76401790_JNK-IN-5A_HT29_24_h_1.11_um
Homo sapiens, Harmonizome dataset LINCS L1000 CMAP Signatures of Differentially Expressed Genes for Small Molecules

Set type: small molecule perturbation
Association: gene-small molecule associations by differential expression of gene following small molecule perturbation
Measurement: gene expression by L1000 assay

Increased expression (86):
- 1060P11.3
- ANXA3 (annexin A3)
- AURKA (aurora kinase A)
- AXL (AXL receptor tyrosine kinase)
- BAMBI (BMP and activin membrane bound inhibitor)
- CAV1 (caveolin 1)
- CAV2 (caveolin 2)
- CCN1 (cellular communication network factor 1)
- CCN2 (cellular communication network factor 2)
- CCND2 (cyclin D2)
- CD55 (CD55 molecule (Cromer blood group))
- CDC20 (cell division cycle 20)
- CHI3L1 (chitinase 3 like 1)
- CLIC3 (CLIC family member 3)
- CLPX (caseinolytic mitochondrial matrix peptidase chaperone subunit X)
- COL10A1 (collagen type X alpha 1 chain)
- COL4A2 (collagen type IV alpha 2 chain)
- CRIM1 (cysteine rich transmembrane BMP regulator 1)
- CYP1A1 (cytochrome P450 family 1 subfamily A member 1)
- DLK1 (delta like non-canonical Notch ligand 1)
- DSG3 (desmoglein 3)
- DST (dystonin)
- EDN3 (endothelin 3)
- EFEMP1 (EGF-like fibulin extracellular matrix protein 1)
- ELANE (elastase, neutrophil expressed)
- F3 (coagulation factor III, tissue factor)
- FHL2 (four and a half LIM domains 2)
- FOSL1 (FOS like 1, AP-1 transcription factor subunit)
- FSTL1 (follistatin like 1)
- GPM6B (glycoprotein M6B)
- HBEGF (heparin binding EGF like growth factor)
- HLA-DQA1 (major histocompatibility complex, class II, DQ alpha 1)
- HOOK2 (hook microtubule tethering protein 2)
- IFITM3 (interferon induced transmembrane protein 3)
- IGFBP7 (insulin like growth factor binding protein 7)
- IGHM (immunoglobulin heavy constant mu)
- IGKC (immunoglobulin kappa constant)
- IGKV1-5 (immunoglobulin kappa variable 1-5)
- IGKV4-1 (immunoglobulin kappa variable 4-1)
- IGLV2-23 (immunoglobulin lambda variable 2-23)
- INHBB (inhibin subunit beta B)
- IRS2 (insulin receptor substrate 2)
- KIF20A (kinesin family member 20A)
- KRT15 (keratin 15)
- KRT17 (keratin 17)
- KRT5 (keratin 5)
- KRT7 (keratin 7)
- LAPTM4B (lysosomal protein transmembrane 4 beta)
- LHFPL6 (LHFPL tetraspan subfamily member 6)
- LRP4 (LDL receptor related protein 4)
- LTF (lactotransferrin)
- MATN2 (matrilin 2)
- MT1E (metallothionein 1E)
- MT1F (metallothionein 1F)
- MT1G (metallothionein 1G)
- MT1H (metallothionein 1H)
- MT1HL1 (metallothionein 1H like 1)
- MT1X (metallothionein 1X)
- MT2A (metallothionein 2A)
- MYB (MYB proto-oncogene, transcription factor)
- NACC2 (NACC family member 2)
- NELL2 (neural EGFL like 2)
- NTRK2 (neurotrophic receptor tyrosine kinase 2)
- OBSL1 (obscurin like cytoskeletal adaptor 1)
- PDZD8 (PDZ domain containing 8)
- PODXL (podocalyxin like)
- POSTN (periostin)
- PRDX2 (peroxiredoxin 2)
- PTPRE (protein tyrosine phosphatase receptor type E)
- RARRES1 (retinoic acid receptor responder 1)
- S100A2 (S100 calcium binding protein A2)
- SERPINA3 (serpin family A member 3)
- SERPINA5 (serpin family A member 5)
- SFN (stratifin)
- SLPI (secretory leukocyte peptidase inhibitor)
- STAR (steroidogenic acute regulatory protein)
- STC2 (stanniocalcin 2)
- STEAP3 (STEAP3 metalloreductase)
- SYBU (syntabulin)
- TACSTD2 (tumor associated calcium signal transducer 2)
- TIMP1 (TIMP metallopeptidase inhibitor 1)
- TRIB2 (tribbles pseudokinase 2)
- TRIM29 (tripartite motif containing 29)
- UBE2S (ubiquitin conjugating enzyme E2 S)
- USP6NL (USP6 N-terminal like)
- XIST (X inactive specific transcript)

Decreased expression (64):
- ADGRE5 (adhesion G protein-coupled receptor E5)
- AKR1C3 (aldo-keto reductase family 1 member C3)
- ATP1B1 (ATPase Na+/K+ transporting subunit beta 1)
- ATP6V1D (ATPase H+ transporting V1 subunit D)
- BCHE (butyrylcholinesterase)
- CA12 (carbonic anhydrase 12)
- CD200 (CD200 molecule)
- CDK1 (cyclin dependent kinase 1)
- CFLAR (CASP8 and FADD like apoptosis regulator)
- CHEK2 (checkpoint kinase 2)
- CLTA (clathrin light chain A)
- COL1A1 (collagen type I alpha 1 chain)
- CXCL5 (C-X-C motif chemokine ligand 5)
- DDC (dopa decarboxylase)
- DNAJB1 (DnaJ heat shock protein family (Hsp40) member B1)
- DTL (denticleless E3 ubiquitin protein ligase adapter)
- DUSP6 (dual specificity phosphatase 6)
- EMX2 (empty spiracles homeobox 2)
- ENPP2 (ectonucleotide pyrophosphatase/phosphodiesterase 2)
- FXYD2 (FXYD domain containing ion transport regulator 2)
- GATM (glycine amidinotransferase)
- GPX2 (glutathione peroxidase 2)
- GUCY1A1 (guanylate cyclase 1 soluble subunit alpha 1)
- HBB (hemoglobin subunit beta)
- HILPDA (hypoxia inducible lipid droplet associated)
- HPGD (15-hydroxyprostaglandin dehydrogenase)
- HSPA1A (heat shock protein family A (Hsp70) member 1A)
- MELK (maternal embryonic leucine zipper kinase)
- MFAP4 (microfibril associated protein 4)
- MTHFD2 (methylenetetrahydrofolate dehydrogenase (NADP+ dependent) 2, methenyltetrahydrofolate cyclohydrolase)
- MYRF (myelin regulatory factor)
- NFKBIA (NFKB inhibitor alpha)
- NGRN (neugrin, neurite outgrowth associated)
- NID2 (nidogen 2)
- PLIN2 (perilipin 2)
- PRKCD (protein kinase C delta)
- PSPH (phosphoserine phosphatase)
- QPCT (glutaminyl-peptide cyclotransferase)
- REEP1 (receptor accessory protein 1)
- RGS2 (regulator of G protein signaling 2)
- RNASE4 (ribonuclease A family member 4)
- RNMT (RNA guanine-7 methyltransferase)
- RPS4Y1 (ribosomal protein S4 Y-linked 1)
- SELENOP (selenoprotein P)
- SLC17A3 (solute carrier family 17 member 3)
- SLC3A1 (solute carrier family 3 member 1)
- SLCO4A1 (solute carrier organic anion transporter family member 4A1)
- SPINK1 (serine peptidase inhibitor Kazal type 1)
- SV2C (synaptic vesicle glycoprotein 2C)
- TCN1 (transcobalamin 1)
- TESC (tescalcin)
- TFPI2 (tissue factor pathway inhibitor 2)
- TMEM176A (transmembrane protein 176A)
- TMEM176B (transmembrane protein 176B)
- TMSB15A (thymosin beta 15A)
- TNFAIP6 (TNF alpha induced protein 6)
- TOMM70 (translocase of outer mitochondrial membrane 70)
- TOP2A (DNA topoisomerase II alpha)
- TSPAN8 (tetraspanin 8)
- UBE2A (ubiquitin conjugating enzyme E2 A)
- UBE2C (ubiquitin conjugating enzyme E2 C)
- UCP2 (uncoupling protein 2)
- UGT2B28 (UDP glucuronosyltransferase family 2 member B28)
- VCAM1 (vascular cell adhesion molecule 1)
